Organism: Homo sapiens
Source: Harmonizome dataset LINCS L1000 CMAP CRISPR Knockout Consensus Signatures
Set type: gene perturbation
Association: gene-gene associations by differential expression of gene A following perturbation of gene B
Measurement: gene expression by L1000 assay

Increased expression (250):
GNAS, CHGB, GPATCH8, GALNT14, RGS5, TM4SF1, TFPI2, MGP, ADGRF5, OXA1L, LIMCH1, CDC42, HSPA1A, GULP1, TNFRSF21, BEX1, HOXC6, CLEC2B, IL6ST, HHEX, GNG11, TRIB3, UCHL1, XIC, SCD5,
TIMM9, GPRC5A, SMAD3, PNMA8A, STC1, PEG10, CEACAM6, TXNDC9, CTSZ, IL6, MAP7, HK2, SUSD4, CCDC86, CENPE, CXCL8, COL4A5, STMN2, CTNNAL1, EMP2, TCF4, CITED2, NME4, L1CAM, IFT57,
FIS1, MMP10, PMAIP1, BICC1, IGFBP5, SDC2, NSA2, YME1L1, FAM13A, GUSBP3, STK39, CYP4B1, RSL1D1, LTB, FABP4, CALD1, PTK2, ARHGEF3, MORC4, TENT5A, LEF1, LRP8, ARG2, EEF1E1, P2RX5,
RGS4, SNAP25, MPHOSPH10, TGM2, GABRE, CDH11, SGCE, SSR1, SRP72, SSR4, DUSP6, CXCL14, GOLGA8A, MIR22HG, CDH6, ACTA2, CHEK1, RSRC2, RHOBTB3, CLCA4, RTCA, CPE, EIF2S3, SYT1, DLST,
ARHGAP29, ADAM10, ZFPM2, CGRRF1, OLFM1, S100A9, ELOVL5, CDC42SE1, POLG2, ACLY, BTG3, PFDN6, EML4, S100A8, FGD6, CANX, PCBP2, BANK1, TNFSF10, LRRC37A3, ARID5B, AP1S1, CS, DDR2, FZD7,
APEX1, SLC38A1, IFIT1, LRRN3, LOX, NEAT1, RFTN1, PELO, FLT1, TBC1D9B, PFDN5, RXYLT1, RNPS1, SCARB2, GADD45B, UPK1B, INA, TMEM243, AFF1, DUOX2, ANGPT1, TGFB2, FXR1, ZNF43, LILRA4,
EIF2B2, TWIST1, COL4A6, DCBLD2, DDIT3, TBX3, SNHG32, SPIB, SOX11, CRISP3, KDR, THBS2, ZEB1, DDX41, TRIM22, ITGA2, BPI, HOXB7, KIAA0040, COL11A1, MAL, DTX4, POLR3K, TUBB2A, SLC25A37,
TFRC, THSD7A, COL10A1, MRPL18, UXT, UBXN7, HMGA2, KRT19, LRRFIP1, SIX1, NTS, S100A7, TBL1XR1, GADD45A, NMD3, NID2, PIP4K2C, CIAPIN1, ARNT2, UBE2H, AXL, LAMP5, P3H2, MRPL39, ELMO1,
SYCP2, PAX5, PLIN1, EDNRA, ZNF532, ADIPOQ, FBXO21, HOXC10, MCM2, CCDC88A, MZT2A, PNO1, ATP5F1B, HNRNPA0, KIF23, PTGIS, CD22, LMO3, SLC39A6, EFHD1, DNAJC12, HNRNPA1, MDFIC, MMP11, COPS2,
TMEM204, PPIG, ORMDL2, EMP1, ACP1, NPY1R, PCLAF, ARMCX2, RBMS2, CXADR, PDCD10, DEFA4, SLC35G2, C7, EIF5B, ANXA3, CREB3L2, HLTF, MAB21L2, GPI, HEBP2, DAD1, FCMR, CTDSP2, CDKN3

Decreased expression (249):
RPS4Y1, HS2ST1, ANPEP, ID4, MT1M, STK10, HSDL2, PRUNE2, NSG1, C2CD5, AZGP1, GSTP1, SELENOW, PLEKHB1, GPR137B, LYPLA1, PUF60, COBL, VNN1, CHI3L1, ARG1, CHST2, NLRP2, SLC25A13, PADI2,
ACTN1, HAL, LYZ, KRT23, PDLIM1, ELF3, CALML5, ASRGL1, IL6R, MME, MB, SORBS1, SLC39A8, KLHL41, AOC1, CNTN1, CST3, SIRT3, CDC20, ACTA1, MYBPC1, SDC1, CA2, PBLD, CKM,
CXCL12, AGT, RNF167, AK4, MYL2, GPM6B, CDH1, KRAS, AQP9, SPINK1, FGFR3, DNAJB6, DERA, PLBD1, QKI, NSMAF, ATP2B1, ALDH2, ENO3, LSM5, P4HB, SLC25A11, TNNT1, DGKZ, S100P,
IL32, LIMK2, PON2, TYMP, CRISPLD2, SDF4, KLK8, PCK1, SERPINE2, GRAMD1C, PCP4, PLEKHA5, HMGCS2, C1orf115, FXYD3, SST, TNNI2, CRYL1, MICU2, CDK8, GGH, COG2, KLK5, IL17RB, BCL2L1,
CYP27A1, PTN, KRT14, FLNC, GPX2, LTBP2, MYH2, TXNIP, HOMER3, FRAT2, BCHE, CPVL, RTN2, RXRA, XPNPEP1, SYBU, TARP, MIPEP, RAP2A, MYO1F, NBEAL2, RAB15, TMEM38B, GBP1, LPIN2,
PDLIM3, STAG2, IFI27, MFAP3L, SPAG1, SERHL2, PGCKA1, NBL1, SERPINC1, PYGB, RBM38, MYOT, FZD5, FGGY, PACSIN2, EIF5A, MCM4, ARAP2, TLE1, NUCB1, ADH1C, H2AX, MYL1, SLC39A1, PXMP2,
CCL5, LY75, TNNC2, NT5DC2, TNFSF13, PSIP1, IFITM1, PLLP, TCEA1, C2, VWA1, GLDC, EIF1AY, FTH1, GNAO1, PDE4DIP, PRKDC, RAB40B, ITGB4, KLF10, GMPR, IDH2, CALB1, ICMT, TMEM176B,
PRKCZ, MYBPC2, CAPN9, MANSC1, HSPA2, EHBP1L1, ID1, MSX1, PELI1, ABCD3, CAPRIN2, YTHDF1, PSMD13, TFF3, GAS6, CYP2J2, UGT2A3, EFNB2, CYRIA, KLK6, APOBEC3G, JCHAIN, SERPINB5, WNT5B, IQGAP2,
VOPP1, ALDH4A1, GCK, TMEM176A, TPPP3, AMBP, SPEN, IL13RA1, SLN, FKBP9, CYBA, RAPGEF2, AKT1, DMD, ITM2C, ARHGAP26, CLDN3, KLHL2, RAB11FIP1, CD59, ANO1, SIK1, CLSTN1, LCN2, LACTB2,
CD36, PHYH, SMTN, CTSH, EPHA4, ATF5, DVL1, DES, LSR, PIK3R1, APOM, PYGM, SIGIRR, TMT1A, C9, PRR7, GAS1, H1-0, LORICRIN, PAK1, FXYD1, CENPB, DSG1, CPS1

Gene list: PIP5K1B
phosphatidylinositol-4-phosphate 5-kinase, type I, beta.  (NCBI Entrez Gene Database, 8395)
Link: https://ncbi.nlm.nih.gov/gene/8395
